Organism: Homo sapiens
Source: Harmonizome dataset LINCS L1000 CMAP Signatures of Differentially Expressed Genes for Small Molecules
Set type: small molecule perturbation
Association: gene-small molecule associations by differential expression of gene following small molecule perturbation
Measurement: gene expression by L1000 assay

Increased expression (97):
1060P11.3, AKR1C3, AMIGO2, AREG, ARNT2, ASNS, AUTS2, BLNK, CADM1, CAMK2N1, CBS, CD24, CD9, CHST15, CHST2, CLC, CLDN3, CLIC4, CSTA, CTNND1, CYTIP, DDIT4, DFFA, DIPK1A, DNMT3A,
EGFR, ENPP2, EPAS1, EXT1, EZR, FARP1, FDFT1, FHL1, FSD1, GADD45A, H1-2, H2AC6, H2BC21, H2BC4, H2BC5, H2BC8, HBB, HPCAL1, IFI6, IFITM1, IGFBP5, IL13RA1, INA, IPO13, ITM2C,
IVNS1ABP, LY6E, MAN1A1, MAP7, MMP9, MSMO1, MYO1D, NPTX2, OSBPL10, PAPSS2, PCK2, PELI1, PLCL1, PNKP, PRUNE2, PXN, RGCC, RHOB, RNASE1, RYBP, S100A8, S100A9, S100P, SARS1, SCGB1D2,
SCGB2A1, SCGB2A2, SDC1, SGK1, SHB, SLC24A3, SLC38A1, SLC3A1, SLC7A5, STON1, THBS1, THY1, TMSB15A, TPD52L1, TRIB3, TRIM2, TSC22D3, TXNIP, VEGFA, WDTC1, YPEL5, ZNF395

Decreased expression (58):
- PTPN6 (protein tyrosine phosphatase non-receptor type 6)
- KIF5C (kinesin family member 5C)
- EIF4A3 (eukaryotic translation initiation factor 4A3)
- PCYOX1L (prenylcysteine oxidase 1 like)
- DDX21 (DExD-box helicase 21)
- IRS2 (insulin receptor substrate 2)
- PLAC8 (placenta associated 8)
- TNFSF10 (TNF superfamily member 10)
- EMP3 (epithelial membrane protein 3 (MAM blood group))
- TLR4 (toll like receptor 4)
- SORD (sorbitol dehydrogenase)
- LRIG1 (leucine rich repeats and immunoglobulin like domains 1)
- ANXA5 (annexin A5)
- MARCHF3 (membrane associated ring-CH-type finger 3)
- MARCKS (myristoylated alanine rich protein kinase C substrate)
- KRT10 (keratin 10)
- RASA4 (RAS p21 protein activator 4)
- PODXL (podocalyxin like)
- MGST2 (microsomal glutathione S-transferase 2)
- NAV3 (neuron navigator 3)
- ARHGEF6 (Rac/Cdc42 guanine nucleotide exchange factor 6)
- GOLGA8A (golgin A8 family member A)
- CEBPA (CCAAT enhancer binding protein alpha)
- CHCHD7 (coiled-coil-helix-coiled-coil-helix domain containing 7)
- TCN1 (transcobalamin 1)
- FABP5 (fatty acid binding protein 5)
- AP1S2 (adaptor related protein complex 1 subunit sigma 2)
- KRT17 (keratin 17)
- LEPR (leptin receptor)
- GOLGA8B (golgin A8 family member B)
- MYC (MYC proto-oncogene, bHLH transcription factor)
- SLC16A3 (solute carrier family 16 member 3)
- PRKCD (protein kinase C delta)
- EIF5B (eukaryotic translation initiation factor 5B)
- HSPA1A (heat shock protein family A (Hsp70) member 1A)
- TNFAIP2 (TNF alpha induced protein 2)
- CCNF (cyclin F)
- SLC43A3 (solute carrier family 43 member 3)
- CTSG (cathepsin G)
- LMO2 (LIM domain only 2)
- CHPT1 (choline phosphotransferase 1)
- ADCY7 (adenylate cyclase 7)
- MAGEA6 (MAGE family member A6)
- C1S (complement C1s)
- AKAP8 (A-kinase anchoring protein 8)
- GADD45B (growth arrest and DNA damage inducible beta)
- MRPS30 (mitochondrial ribosomal protein S30)
- PTX3 (pentraxin 3)
- HMGA2 (high mobility group AT-hook 2)
- RPS11 (ribosomal protein S11)
- LAT2 (linker for activation of T cells family member 2)
- COQ8A (coenzyme Q8A)
- SPINK1 (serine peptidase inhibitor Kazal type 1)
- TENT5A (terminal nucleotidyltransferase 5A)
- LPL (lipoprotein lipase)
- PSMB8 (proteasome 20S subunit beta 8)
- TFF3 (trefoil factor 3)
- DEFB1 (defensin beta 1)

Gene set: BRD-K64642496_-666_SKM1_6.0_h_40.0_um
